Organism: Homo sapiens
Source: Harmonizome dataset Carcinogenome Chemical Perturbation Carcinogenicity Signatures
Set type: small molecule perturbation
Association: gene-small molecule perturbation associations by differential expression of gene following small molecule perturbation
Measurement: gene expression by L1000 assay

Increased expression (26):
- AXIN1 (axin 1)
- AGR2 (anterior gradient 2, protein disulphide isomerase family member)
- COMP (cartilage oligomeric matrix protein)
- SNAP25 (synaptosome associated protein 25)
- SNAP91 (synaptosome associated protein 91)
- NFATC3 (nuclear factor of activated T cells 3)
- IGHMBP2 (immunoglobulin mu DNA binding protein 2)
- ABHD4 (abhydrolase domain containing 4, N-acyl phospholipase B)
- TIMM22 (translocase of inner mitochondrial membrane 22)
- GATA2 (GATA binding protein 2)
- NEFM (neurofilament medium chain)
- SPAG4 (sperm associated antigen 4)
- EPHB2 (EPH receptor B2)
- MAP7 (microtubule associated protein 7)
- CEBPD (CCAAT enhancer binding protein delta)
- NR3C1 (nuclear receptor subfamily 3 group C member 1)
- STMN2 (stathmin 2)
- ADO (2-aminoethanethiol dioxygenase)
- SH3BP1 (SH3 domain binding protein 1)
- SESN1 (sestrin 1)
- NEFL (neurofilament light chain)
- SCG3 (secretogranin III)
- PRKAB2 (protein kinase AMP-activated non-catalytic subunit beta 2)
- TTC38 (tetratricopeptide repeat domain 38)
- RGS7 (regulator of G protein signaling 7)
- MEPE (matrix extracellular phosphoglycoprotein)

Decreased expression (11):
PSMB8, PCCB, NSDHL, MT1X, DNAJA3, PRPF4, EOLA1, S100A8, TIMM9, TGDS, CETN2

Set: CRCGN016_MCF10A.WT.HP_24H:I24
succinic anhydride 11.27 um perturbation at 24 h in MCF10A.WT.HP (Carcinogenome)
